BRD-K22134346_-666_A375_6.0_h_10.0_um
Homo sapiens, Harmonizome dataset LINCS L1000 CMAP Signatures of Differentially Expressed Genes for Small Molecules

Set type: small molecule perturbation
Association: gene-small molecule associations by differential expression of gene following small molecule perturbation
Measurement: gene expression by L1000 assay

Increased expression (37):
1060P11.3, ABHD4, ADH1B, BST2, BTG2, CCL18, CPB1, CPM, EIF1AY, ERBB3, FAXDC2, GCHFR, GREB1, HMGCR, HMOX1, IFITM1, LEF1, LGR5, MARCHF8, MMP12, MT1G, MT1H, MTMR11, MYB, NQO1,
RAB31, SFTPA2, SFTPB, SLC7A8, SMAD7, TBXA2R, TRD, TRDV3, TSPAN7, TSPAN8, TXNIP, WWP1

Decreased expression (50):
- TIMM9 (translocase of inner mitochondrial membrane 9)
- RAB2A (RAB2A, member RAS oncogene family)
- NFIB (nuclear factor I B)
- PXDN (peroxidasin)
- FABP5 (fatty acid binding protein 5)
- DUSP6 (dual specificity phosphatase 6)
- RND3 (Rho family GTPase 3)
- RHOBTB3 (Rho related BTB domain containing 3)
- HOMER3 (homer scaffold protein 3)
- BEX3 (brain expressed X-linked 3)
- S100A7 (S100 calcium binding protein A7)
- MARCKS (myristoylated alanine rich protein kinase C substrate)
- MCL1 (MCL1 apoptosis regulator, BCL2 family member)
- SLPI (secretory leukocyte peptidase inhibitor)
- PPP2R5E (protein phosphatase 2 regulatory subunit B'epsilon)
- PFN2 (profilin 2)
- ALDH1A3 (aldehyde dehydrogenase 1 family member A3)
- CD59 (CD59 molecule (CD59 blood group))
- S100A9 (S100 calcium binding protein A9)
- MYC (MYC proto-oncogene, bHLH transcription factor)
- SPATS2L (spermatogenesis associated serine rich 2 like)
- S100A2 (S100 calcium binding protein A2)
- CTSG (cathepsin G)
- CX3CR1 (C-X3-C motif chemokine receptor 1)
- KRT23 (keratin 23)
- PRKAR2B (protein kinase cAMP-dependent type II regulatory subunit beta)
- CILP (cartilage intermediate layer protein)
- SNX7 (sorting nexin 7)
- LOX (lysyl oxidase)
- KRT5 (keratin 5)
- PLK2 (polo like kinase 2)
- LAPTM4B (lysosomal protein transmembrane 4 beta)
- TPM1 (tropomyosin 1)
- S100A8 (S100 calcium binding protein A8)
- MAP7 (microtubule associated protein 7)
- HILPDA (hypoxia inducible lipid droplet associated)
- TM4SF1 (transmembrane 4 L six family member 1)
- NNMT (nicotinamide N-methyltransferase)
- CP (ceruloplasmin)
- COL1A1 (collagen type I alpha 1 chain)
- FSTL1 (follistatin like 1)
- ME1 (malic enzyme 1)
- FOLR1 (folate receptor alpha)
- PI3 (peptidase inhibitor 3)
- RHOB (ras homolog family member B)
- VCAN (versican)
- CDC42 (cell division cycle 42)
- KRT17 (keratin 17)
- ARHGDIB (Rho GDP dissociation inhibitor beta)
- PTX3 (pentraxin 3)
